Organism: Mus musculus
Source: BioGRID ORCS
Library: Brie (mouse) (CRISPRn, knockout, Cas9)
Format: Pool, phenotype screen
Genes scored: 19668
Analysis: MaGeCK
Hit criterion: Score.2 (p-Value) < 0.01 AND Score.3 (Log2FC) < -0.5
Study: Loo CS (2020), PMID 32640256

Hits (490):
Cnot11, Bcor, Cenatac, Dhps, Cnot10, Atox1, Mettl14, Aip, Stk11, Rcc1, Wdr25, Dbr1, Slc13a3, Top3a, Edrf1, Dgkd, Drap1, Prpf19, Dctn2, Flcn, Ccdc88c, Dohh, Atp2a2, Psmd4, Myb,
Ddit4, Snrnp40, Skic2, Usp9x, Gart, Dhx29, Txnl4b, Gnl3, Tmem230, Nrbp1, Capzb, H3c13, Pbld1, Armc7, H3c14, Usp5, Sf1, Sptlc2, Rnpc3, Otud5, Pabpn1, Bod1, H2bc15, Lsm10, Pigf,
Bcl2a1b, Atp2b1, Cmip, Psmg3, Atp7a, Nmd3, Rsl24d1, Ror2, Pelo, Snapc5, Carnmt1, Abcb1a, Rad51, Gigyf2, Clca3b, Ahcy, Tex22, Oprm1, Hspe1, Zmym5, Sfxn3, Rps28, Timm13, Gmip, Orc6,
Eif5a, Btaf1, Trmt5, Steep1, Wfdc21, Polr1b, Fbrs, Snrnp35, Ints15, Fam117b, Nat8f5, Polh, Kansl2, 4930555G01Rik, Rps3, Mlycd, Mettl3, Rgs8, Ddx3x, Bricd5, Esrp2, Snapc3, Nol6, Eml5, H3c7,
Trip4, Romo1, Rpl19, Atp6v1d, Rprd2, Wtap, Tmem131, Ube2e1, Fanci, Rpp30, Reg3g, Ankrd24, Anapc13, Rpl31, Leng1, Eapp, Pex10, Prss43, Lamtor1, Polr1c, Mcm5, Nup85, Cdc50a, Yrdc, Klhl30,
Psmg4, H2ac24, Grpel1, Ddx47, Add2, Fibcd1, Rab8b, Kcns1, Nsf, Cdin1, Rpl37, Acaa1a, Ceacam18, Gse1, Prr23a2, 2510039O18Rik, Prr15, Fnta, Lsm8, Xkr4, Adad2, Cdh9, Srsf2, Sp1, Phyhipl,
Ppp2r1a, Rbms3, Ttc29, Dsg1a, Insig1, Nprl2, Herc4, H3c1, Cwc15, 9030624G23Rik, Dido1, Mrgpra1, Edf1, Or7d9, Gemin5, Calm3, Wdr1, Ddx6, Garin3, Rtel1, Tfdp1, Cd2bp2, Ndufv2, Diaph1, Sp3,
Zfp997, P2ry6, Aldh1l2, Max, Hsd17b12, Myh9, Prmt5, Dynlrb1, Ddx20, Dbf4, Inhca, Tsr2, Lsm11, Cldn7, Rfc3, Nos3, Stk32b, Arl2, Tsc2, Nup214, Hrk, Thap11, Phb1, Klhl18, Cenpt,
Spty2d1, Zzz3, Unc5c, Gm815, Ppp1r2, Uba1, Kif14, Unc45a, Hes1, Pdgfrb, Trpm7, Dcaf5, Acsl3, Kif20a, Erh, Mup8, Nlrp6, Pam16, Ccl24, Cers4, Ttk, Dnajc9, Pou2f1, Prim2, Krtap24-1,
Zfp445, Abcb9, Tubgcp3, Tmem100, Tbx10, Gsk3b, Riok1, Ift43, Cops6, Zfp933, Thoc3, Cops3, Cxxc1, Skint8, Sod1, Dr1, Cdk11b, Ncapd2, Ube3c, Slbp, Sptlc1, Celsr3, Aldoa, Kcna4, Wdr70,
Galr2, Dmap1, Cdkn2d, Ankrd66, Tbcb, Ppil1, Tmie, Kiss1, Ebf1, Lrrc71, Slc4a1ap, Or5m9, Rbm48, Gabarapl2, Cacna1d, Psmd1, Hira, Defb22, Pcyt1a, Brk1, Pate8, Dlst, H2ac7, Vac14, Slc25a15,
Acp1, Pate12, Nufip1, Rpl32, Anapc5, Slc19a1, Rps3a1, Zfy1, Zfpm2, Spryd3, Or10g3b, Elac2, Dscaml1, Or4a27, Idh3b, Vmn1r212, Or5g29, Lta4h, Smg9, Bod1l, Arrb1, Cnot1, Rps5, Mfap1b, Ube2e3,
Chtf8, Nr5a2, Dnaja3, Wfdc12, Mrps17, Rpl28, Prelid1, Nudt4, Tubb6, 1700102P08Rik, Ppp1r15b, S1pr4, Sde2, Bbox1, St6galnac1, Gpr137, Acacb, Fam50a, Hnrnpl, Atcay, Pdap1, Hpdl, Surf4, Rasl10b, Pramel14,
Shb, Or13j1, Sesn2, Vmn1r175, Rarres1, Ak2, Vmn1r13, Dclre1b, Tnks, Gca, Fau, Or5d46, Mad2l1bp, Chlsn, Tbl1x, Selenoh, Zc4h2, C1ra, Cd4, Lrrk2, Nsd2, Lyar, Rrs1, Thoc2l, Neurl1a,
Strada, Hc, Aldh3b3, Eif4a3, Rplp0, Psma3, Sf3b3, Sun1, Fibp, Ptpro, Eef1g, Gsk3a, Ftdc2, Bard1, Rpl35, Atp6v1f, Or5h18, BC005624, Rhoa, Slc67a1, Snorc, Nup43, Vmn1r260, Defa34, Gtsf2,
Ccnc, Tm9sf2, Sytl4, Tamm41, Fbxw16, Or12k7, Ephb1, H4c18, Vmn1r59, Otop3, Wdr11, Exoc7, Tas2r130, Dbndd1, Spdl1, Exosc1, Ncor1, Casp8ap2, Adcy2, Ilf2, Alkbh5, Scd4, Trim35, Ube2c, Or4c11b,
Alox12, Egr1, Yju2b, Gps1, Gm21943, Slc39a10, Frk, Mtx2, Gpx6, Tnfsf13, Sim2, Lce3d, Upf3b, Prpf31, Arf5, Parp14, Serpinb9g, Rfc2, Nxt1, Pramel16, Or5as1, Acin1, Tubgcp5, Armh3, Upk3b,
Stub1, Dlx3, Pop4, Prmt3, Setd1b, Galnt11, Bdh2, Slc16a7, Pih1d2, Alg11, Gfra4, Bik, Vmn1r258, Pacsin1, Vmn2r38, Map3k7, Aagab, Mccc1, Cxcl9, Hnrnpa3, Nudt8, Casq2, Kin, Ang, Rel,
Grin2a, Inha, Lsm4, Lsm3, Nfs1, Gpr179, Teddm1a, Fam133b, Zfp804b, Zrsr2, Cwc25, Wdr18, Sorl1, Idi1, Nrf1, Utp15, Rangap1, Rilp, Setd1a, Fpr-rs6, Pgrmc2, Pwp1, Ncapg2, Slc6a20a, Arsk,
H2az1, Mdn1, Leprotl1, Irgm2, Med24, Ssty1, Cdan1, Or10al6, Chd1, Bud23, Fkbpl, Haus7, Rpl5, Defa2, Rps8

Screen: Negative regulators of Foxp3 in primary Treg
Cells: primary Treg (Regulatory T cell)
Setup: Timecourse, 6 Days
Phenotype: protein/peptide accumulation
